CPD003 PC3 6H-meptazinol hydrochloride-10.0
Homo sapiens, Enrichr library LINCS L1000 Chem Pert

Set type: genes differentially expressed after treatment with a drug or compound
Resource: https://clue.io/

Up-regulated or higher (31):
- ADCY2 (adenylate cyclase 2)
- AKR1C1 (aldo-keto reductase family 1 member C1)
- AP1M2 (adaptor related protein complex 1 subunit mu 2)
- APC (APC regulator of Wnt signaling pathway)
- APEH (acylaminoacyl-peptide hydrolase)
- ARHGAP28 (Rho GTPase activating protein 28)
- ASMT (acetylserotonin O-methyltransferase)
- ATP1A1 (ATPase Na+/K+ transporting subunit alpha 1)
- ATXN7L1 (ataxin 7 like 1)
- BCL2 (BCL2 apoptosis regulator)
- BNC2 (basonuclin zinc finger protein 2)
- C2 (complement C2)
- CALM1 (calmodulin 1)
- CLDN7 (claudin 7)
- CPNE6 (copine 6)
- CREB3L1 (cAMP responsive element binding protein 3 like 1)
- CREBBP (CREB binding lysine acetyltransferase)
- CXXC1 (CXXC finger protein 1)
- DHRS2 (dehydrogenase/reductase 2)
- GLP2R (glucagon like peptide 2 receptor)
- HBB (hemoglobin subunit beta)
- HNRNPH2 (heterogeneous nuclear ribonucleoprotein H2)
- HNRNPL (heterogeneous nuclear ribonucleoprotein L)
- ICAM3 (intercellular adhesion molecule 3)
- KLHL21 (kelch like family member 21)
- LYN (LYN proto-oncogene, Src family tyrosine kinase)
- NUP93 (nucleoporin 93)
- RGS5 (regulator of G protein signaling 5)
- SMC3 (structural maintenance of chromosomes 3)
- SNX6 (sorting nexin 6)
- SOX11 (SRY-box transcription factor 11)

Down-regulated or lower (62):
ADA ATP2A3 BNIP3 CALU CDC14B CUL9 CXCR4 CYP2E1 DICER1 DTX2 H2BC8 HMOX1 HTR5A HUS1 ID3 ID4 IGF1R IL12A INF2 ING1 ITGA2B ITGB5 ITPR1 KCNA10 KRT31
L1CAM LILRB3 LMO4 LPCAT4 MAPKBP1 MOCS2 MPP3 MTA1 NALF2 NOX4 NPHP4 NPM1 NR4A2 NRG1 NRIP3 NRTN NTRK2 OGT PATJ PI3 PLEKHH3 PLXNB2 PPFIBP2 PPIE PRDM16
PRDM2 PTMA RETSAT TAPBPL TFEB TG TM6SF1 TXNRD1 UCP3 ULK2 UTP14A XK
